# Bosentan

Organism: Homo sapiens
Source: Enrichr library Proteomics Drug Atlas 2023
Set type: proteins whose abundance changes after treatment with a compound
Resource: https://www.nature.com/articles/s41587-022-01539-0

Up-regulated or higher (145):
- PAQR7 (progestin and adipoQ receptor family member 7)
- DZIP3 (DAZ interacting zinc finger protein 3)
- HEXIM2 (HEXIM P-TEFb complex subunit 2)
- TMC4 (transmembrane channel like 4)
- PKM (pyruvate kinase M1/2)
- SEH1L (SEH1 like nucleoporin)
- MED30 (mediator complex subunit 30)
- NUDT15 (nudix hydrolase 15)
- SLC4A11 (solute carrier family 4 member 11)
- SNX5 (sorting nexin 5)
- MKS1 (MKS transition zone complex subunit 1)
- TYMS (thymidylate synthetase)
- CFAP57 (cilia and flagella associated protein 57)
- ABHD17C (abhydrolase domain containing 17C, depalmitoylase)
- ABCC9 (ATP binding cassette subfamily C member 9)
- SLC26A6 (solute carrier family 26 member 6)
- SPAG17 (sperm associated antigen 17)
- UCK2 (uridine-cytidine kinase 2)
- EPS15 (epidermal growth factor receptor pathway substrate 15)
- RNF145 (ring finger protein 145)
- KMT2B (lysine methyltransferase 2B)
- GLT8D2 (glycosyltransferase 8 domain containing 2)
- RPL37A (ribosomal protein L37a)
- UBE2D3 (ubiquitin conjugating enzyme E2 D3)
- ARHGEF35 (Rho guanine nucleotide exchange factor 35)
- TRAPPC13 (trafficking protein particle complex subunit 13)
- CCT4 (chaperonin containing TCP1 subunit 4)
- RPL31 (ribosomal protein L31)
- UNC13A (unc-13 homolog A)
- MGA (MAX dimerization protein MGA)
- NR2C1 (nuclear receptor subfamily 2 group C member 1)
- ZNF714 (zinc finger protein 714)
- ZNF22 (zinc finger protein 22)
- ELK1 (ETS transcription factor ELK1)
- PRPS1 (phosphoribosyl pyrophosphate synthetase 1)
- ZBTB7B (zinc finger and BTB domain containing 7B)
- IER2 (immediate early response 2)
- TMEM222 (transmembrane protein 222)
- TMEM259 (transmembrane protein 259)
- BAIAP2 (BAR/IMD domain containing adaptor protein 2)
- THOC3 (THO complex subunit 3)
- HECA (HECA ribonucleoprotein granule regulator)
- POTEE (POTE ankyrin domain family member E)
- TBC1D30 (TBC1 domain family member 30)
- PLAAT3 (phospholipase A and acyltransferase 3)
- TJP1 (tight junction protein 1)
- NTN1 (netrin 1)
- UNC13D (unc-13 homolog D)
- ZBTB44 (zinc finger and BTB domain containing 44)
- RPL11 (ribosomal protein L11)
- EIF5A2 (eukaryotic translation initiation factor 5A2)
- ATP5F1C (ATP synthase F1 subunit gamma)
- XDH (xanthine dehydrogenase)
- HPS4 (HPS4 biogenesis of lysosomal organelles complex 3 subunit 2)
- ZNF175 (zinc finger protein 175)
- CCDC91 (coiled-coil domain containing 91)
- STK24 (serine/threonine kinase 24)
- PRKACA (protein kinase cAMP-activated catalytic subunit alpha)
- CAB39L (calcium binding protein 39 like)
- POLR1D (RNA polymerase I and III subunit D)
- VIM (vimentin)
- IFT57 (intraflagellar transport 57)
- HLA-B (major histocompatibility complex, class I, B)
- HOXB4 (homeobox B4)
- NFKBIA (NFKB inhibitor alpha)
- IL6ST (interleukin 6 cytokine family signal transducer)
- ERICH5 (glutamate rich 5)
- TMEM14C (transmembrane protein 14C)
- TECPR1 (tectonin beta-propeller repeat containing 1)
- DBN1 (drebrin 1)
- RGS12 (regulator of G protein signaling 12)
- DXO (decapping exoribonuclease)
- INTS11 (integrator complex subunit 11)
- ADAR (adenosine deaminase RNA specific)
- PON3 (paraoxonase 3)
- F8A1 (coagulation factor VIII associated 1)
- ZNF317 (zinc finger protein 317)
- LRFN3 (leucine rich repeat and fibronectin type III domain containing 3)
- ZFHX4 (zinc finger homeobox 4)
- FKBP4 (FKBP prolyl isomerase 4)
- LIN7A (lin-7 cell polarity scaffold A)
- GPN1 (GPN-loop GTPase 1)
- MAP3K12 (mitogen-activated protein kinase kinase kinase 12)
- SOCS2 (suppressor of cytokine signaling 2)
- USP16 (ubiquitin specific peptidase 16)
- MARCHF7 (membrane associated ring-CH-type finger 7)
- PWWP2B (PWWP domain containing 2B)
- ZNF226 (zinc finger protein 226)
- TRIP12 (thyroid hormone receptor interactor 12)
- KCNK1 (potassium two pore domain channel subfamily K member 1)
- HERC3 (HECT and RLD domain containing E3 ubiquitin protein ligase 3)
- ABCA13 (ATP binding cassette subfamily A member 13)
- PMFBP1 (polyamine modulated factor 1 binding protein 1)
- RHOT2 (ras homolog family member T2)
- PTBP1 (polypyrimidine tract binding protein 1)
- ACP1 (acid phosphatase 1)
- VAV1 (vav guanine nucleotide exchange factor 1)
- FKBP1A (FKBP prolyl isomerase 1A)
- HNRNPR (heterogeneous nuclear ribonucleoprotein R)
- YTHDC1 (YTH N6-methyladenosine RNA binding protein C1)
- MYH6 (myosin heavy chain 6)
- SURF2 (surfeit 2)
- IFITM3 (interferon induced transmembrane protein 3)
- ARHGAP42 (Rho GTPase activating protein 42)
- ZNF675 (zinc finger protein 675)
- MRPL4 (mitochondrial ribosomal protein L4)
- TRIM29 (tripartite motif containing 29)
- NAPB (NSF attachment protein beta)
- ACTBL2 (actin beta like 2)
- PIR (pirin)
- TRMT61A (tRNA methyltransferase 61A)
- SFXN4 (sideroflexin 4)
- MRPS18C (mitochondrial ribosomal protein S18C)
- ITFG2 (integrin alpha FG-GAP repeat containing 2)
- KIAA1210 (KIAA1210)
- RNF6 (ring finger protein 6)
- ZNF777 (zinc finger protein 777)
- MAT1A (methionine adenosyltransferase 1A)
- DESI1 (desumoylating isopeptidase 1)
- TTLL4 (tubulin tyrosine ligase like 4)
- RANBP17 (RAN binding protein 17)
- SPEG (striated muscle enriched protein kinase)
- PCYT1B (phosphate cytidylyltransferase 1B, choline)
- ZNF823 (zinc finger protein 823)
- NUDC (nuclear distribution C, dynein complex regulator)
- TTC31 (tetratricopeptide repeat domain 31)
- MALSU1 (mitochondrial assembly of ribosomal large subunit 1)
- PTPDC1 (protein tyrosine phosphatase domain containing 1)
- NFYA (nuclear transcription factor Y subunit alpha)
- CCDC150 (coiled-coil domain containing 150)
- CBR3 (carbonyl reductase 3)
- UQCR10 (ubiquinol-cytochrome c reductase, complex III subunit X)
- PPP4R1 (protein phosphatase 4 regulatory subunit 1)
- DDTL (D-dopachrome tautomerase like)
- SSU72 (SSU72 homolog, RNA polymerase II CTD phosphatase)
- TRIM39 (tripartite motif containing 39)
- BET1 (Bet1 golgi vesicular membrane trafficking protein)
- MYNN (myoneurin)
- NAF1 (nuclear assembly factor 1 ribonucleoprotein)
- HECW1 (HECT, C2 and WW domain containing E3 ubiquitin protein ligase 1)
- RPA1 (replication protein A1)
- EMG1 (EMG1 N1-specific pseudouridine methyltransferase)
- CCNYL1 (cyclin Y like 1)
- NUDT8 (nudix hydrolase 8)
- CYP51A1 (cytochrome P450 family 51 subfamily A member 1)

Down-regulated or lower (146):
ABCC3, ADGRL1, AP4M1, ARL16, ASB13, BBS10, BICRAL, BRSK2, BTBD9, CCAR2, CCDC167, CCDC82, CCN2, CCNE2, CD58, CHCHD4, CHCHD6, CHMP3, CLASP1, CLN3, CMC1, CMTM4, COL1A2, COQ5, CYB5D2,
CYP24A1, CYP27B1, DENND5A, DGCR2, DNAH12, DOK1, DYSF, EED, ELF4, ENDOV, ENO1, ENPP4, EPB41L4B, EPHX4, F13A1, FAR2, FAT3, FBF1, FBN3, FBXO33, FBXO44, FITM2, FN1, FZR1, GAB1,
GALT, GAREM1, GEMIN7, GGACT, GLI4, HDAC7, HHEX, HMGN4, HSBP1, IFNGR1, IFT43, IKZF5, IL10RB, KCTD17, KIF26A, LRIG3, LSM11, MARK4, MFAP3, MFAP3L, MIB2, MIER2, MYH7, MZT2B, NENF,
NFYB, NHSL1, NOVA1, NPRL2, NRIP1, PAIP2, PBX3, PIP, PLA2G12A, PLEK, PLXND1, PPP2R5B, PPTC7, PRR36, PSAP, PTTG1IP, RAB30, RABEP2, RASAL1, RASSF2, RASSF3, RNF13, S100A11, S100A14, SAMD4A,
SAP30L, SARDH, SBSN, SCAMP4, SERINC5, SF3B4, SGTB, SH2B3, SIGIRR, SLC12A4, SLC25A30, SLC27A3, SLC38A9, SLC67A1, SNRPF, SOS2, SPRYD3, TBC1D16, TBC1D32, TC2N, TFPI, TM2D3, TMCC3, TMCO6, TMX4,
TNFRSF21, TOX2, TPM1, TPST2, TRAIP, TRIM62, TUB, UBIAD1, UBQLN1, UBXN8, USP19, VMA21, VSIG10, YBX3, YDJC, ZDHHC8, ZFYVE28, ZNF296, ZNF428, ZNF564, ZNF805
